Diammonium Glycyrrhizinate_J82
Homo sapiens, Harmonizome dataset Tahoe Therapeutics Tahoe 100M Perturbation Atlas

Diammonium Glycyrrhizinate perturbation in J82 cell line (Tahoe Therapeutics)

Set type: drug perturbation
Association: gene-drug perturbation associations by differential expression of gene following drug perturbation
Measurement: gene expression by RNA-seq

Increased expression (100):
- MT2A (metallothionein 2A)
- NDRG1 (N-myc downstream regulated 1)
- SERPINE1 (serpin family E member 1)
- TRIO (trio Rho guanine nucleotide exchange factor)
- MT1X (metallothionein 1X)
- TMSB10 (thymosin beta 10)
- PLOD2 (procollagen-lysine,2-oxoglutarate 5-dioxygenase 2)
- ABI3BP (ABI family member 3 binding protein)
- RPL23 (ribosomal protein L23)
- PTPRF (protein tyrosine phosphatase receptor type F)
- FLNB (filamin B)
- PHACTR1 (phosphatase and actin regulator 1)
- ZFP36L1 (ZFP36 like 1 zinc finger CCCH-type)
- GLIS3 (GLIS family zinc finger 3)
- BASP1 (brain abundant membrane attached signal protein 1)
- FN1 (fibronectin 1)
- ANXA1 (annexin A1)
- AKAP12 (A-kinase anchoring protein 12)
- TPI1 (triosephosphate isomerase 1)
- SLIT2 (slit guidance ligand 2)
- DLG1 (discs large MAGUK scaffold protein 1)
- ZNF841 (zinc finger protein 841)
- CD59 (CD59 molecule (CD59 blood group))
- UBA6 (ubiquitin like modifier activating enzyme 6)
- LOX (lysyl oxidase)
- NAV2 (neuron navigator 2)
- CSDE1 (cold shock domain containing E1)
- TRAM2 (translocation associated membrane protein 2)
- RPL26 (ribosomal protein L26)
- GBE1 (1,4-alpha-glucan branching enzyme 1)
- RPS3 (ribosomal protein S3)
- MMP12 (matrix metallopeptidase 12)
- RPL3 (ribosomal protein L3)
- DTNA (dystrobrevin alpha)
- BNIP3L (BCL2 interacting protein 3 like)
- PGK1 (phosphoglycerate kinase 1)
- AHNAK (AHNAK nucleoprotein)
- RPL21 (ribosomal protein L21)
- SAMD12 (sterile alpha motif domain containing 12)
- RPL12 (ribosomal protein L12)
- ARRDC3 (arrestin domain containing 3)
- IGFBP5 (insulin like growth factor binding protein 5)
- EGFR (epidermal growth factor receptor)
- RACK1 (receptor for activated C kinase 1)
- P4HA1 (prolyl 4-hydroxylase subunit alpha 1)
- PDS5B (PDS5 cohesin associated factor B)
- RPL11 (ribosomal protein L11)
- CRIM1 (cysteine rich transmembrane BMP regulator 1)
- RBMS3 (RNA binding motif single stranded interacting protein 3)
- FMNL2 (formin like 2)
- CBX3 (chromobox 3)
- CALM1 (calmodulin 1)
- NPM1 (nucleophosmin 1)
- DST (dystonin)
- B2M (beta-2-microglobulin)
- LOC112694756 (uncharaterized LOC112694756)
- RPS17 (ribosomal protein S17)
- ADM (adrenomedullin)
- KMT2C (lysine methyltransferase 2C)
- HELZ (helicase with zinc finger)
- CCBE1 (collagen and calcium binding EGF domains 1)
- PLIN2 (perilipin 2)
- HPS3 (HPS3 biogenesis of lysosomal organelles complex 2 subunit 1)
- SEMA5A (semaphorin 5A)
- SHB (SH2 domain containing adaptor protein B)
- YBX1 (Y-box binding protein 1)
- FAM162A (family with sequence similarity 162 member A)
- ANKRD28 (ankyrin repeat domain 28)
- EIF4G2 (eukaryotic translation initiation factor 4 gamma 2)
- SDK1 (sidekick cell adhesion molecule 1)
- AGAP1 (ArfGAP with GTPase domain, ankyrin repeat and PH domain 1)
- PLCB4 (phospholipase C beta 4)
- YBX3 (Y-box binding protein 3)
- NAP1L1 (nucleosome assembly protein 1 like 1)
- RPL36 (ribosomal protein L36)
- IMMP2L (inner mitochondrial membrane peptidase subunit 2)
- ASAP1 (ArfGAP with SH3 domain, ankyrin repeat and PH domain 1)
- GMDS (GDP-mannose 4,6-dehydratase)
- BSG (basigin (Ok blood group))
- JUN (Jun proto-oncogene, AP-1 transcription factor subunit)
- FLNA (filamin A)
- AFAP1 (actin filament associated protein 1)
- FOXN3 (forkhead box N3)
- ADAMTS6 (ADAM metallopeptidase with thrombospondin type 1 motif 6)
- TPD52 (tumor protein D52)
- CD46 (CD46 molecule)
- RPL30 (ribosomal protein L30)
- CRYBG3 (crystallin beta-gamma domain containing 3)
- ZCCHC7 (zinc finger CCHC-type containing 7)
- STARD13 (StAR related lipid transfer domain containing 13)
- EEF1G (eukaryotic translation elongation factor 1 gamma)
- PDE1C (phosphodiesterase 1C)
- LIMCH1 (LIM and calponin homology domains 1)
- C1orf21 (chromosome 1 open reading frame 21)
- BCAT1 (branched chain amino acid transaminase 1)
- FAM107B (family with sequence similarity 107 member B)
- ANO6 (anoctamin 6)
- IL1RAP (interleukin 1 receptor accessory protein)
- RPL18 (ribosomal protein L18)
- JARID2 (jumonji and AT-rich interaction domain containing 2)

Decreased expression (100):
- HLA-B (major histocompatibility complex, class I, B)
- HSPA5 (heat shock protein family A (Hsp70) member 5)
- HSP90B1 (heat shock protein 90 beta family member 1)
- GAPDH (glyceraldehyde-3-phosphate dehydrogenase)
- CD44 (CD44 molecule (IN blood group))
- PHLDB2 (pleckstrin homology like domain family B member 2)
- ACTG1 (actin gamma 1)
- CANX (calnexin)
- TPM1 (tropomyosin 1)
- VCL (vinculin)
- PDIA3 (protein disulfide isomerase family A member 3)
- KPNB1 (karyopherin subunit beta 1)
- HSPD1 (heat shock protein family D (Hsp60) member 1)
- TPM4 (tropomyosin 4)
- PALM2AKAP2 (PALM2 and AKAP2 fusion)
- SQSTM1 (sequestosome 1)
- CAVIN1 (caveolae associated protein 1)
- DCBLD2 (discoidin, CUB and LCCL domain containing 2)
- DEK (DEK proto-oncogene)
- RAB7A (RAB7A, member RAS oncogene family)
- PABPC1 (poly(A) binding protein cytoplasmic 1)
- RPLP2 (ribosomal protein lateral stalk subunit P2)
- NAMPT (nicotinamide phosphoribosyltransferase)
- RPL35A (ribosomal protein L35a)
- TXNRD1 (thioredoxin reductase 1)
- POTEF (POTE ankyrin domain family member F)
- HMGB1 (high mobility group box 1)
- FTH1 (ferritin heavy chain 1)
- TENM3 (teneurin transmembrane protein 3)
- KLF7 (KLF transcription factor 7)
- DIAPH3 (diaphanous related formin 3)
- PLSCR1 (phospholipid scramblase 1)
- GOLGA4 (golgin A4)
- RHOBTB3 (Rho related BTB domain containing 3)
- RPS6 (ribosomal protein S6)
- RTN4 (reticulon 4)
- CALR (calreticulin)
- RPLP1 (ribosomal protein lateral stalk subunit P1)
- SMC4 (structural maintenance of chromosomes 4)
- ANKRD17 (ankyrin repeat domain 17)
- ITGB1 (integrin subunit beta 1)
- MARCHF7 (membrane associated ring-CH-type finger 7)
- ABL2 (ABL proto-oncogene 2, non-receptor tyrosine kinase)
- EIF1 (eukaryotic translation initiation factor 1)
- IL6ST (interleukin 6 cytokine family signal transducer)
- RIGI (RNA sensor RIG-I)
- RAP1B (RAP1B, member of RAS oncogene family)
- TPT1 (tumor protein, translationally-controlled 1)
- HLA-E (major histocompatibility complex, class I, E)
- IER3 (immediate early response 3)
- RPL7A (ribosomal protein L7a)
- RPL38 (ribosomal protein L38)
- WWOX (WW domain containing oxidoreductase)
- RPS25 (ribosomal protein S25)
- DYNC1H1 (dynein cytoplasmic 1 heavy chain 1)
- KRT8 (keratin 8)
- KTN1 (kinectin 1)
- SET (SET nuclear proto-oncogene)
- GNB1 (G protein subunit beta 1)
- ANXA5 (annexin A5)
- TAF15 (TATA-box binding protein associated factor 15)
- FUS (FUS DNA/RNA binding protein)
- ANKRD10 (ankyrin repeat domain 10)
- STAU1 (staufen double-stranded RNA binding protein 1)
- WNT5B (Wnt family member 5B)
- JMJD1C (jumonji domain containing 1C)
- ANKRD11 (ankyrin repeat domain 11)
- OSMR (oncostatin M receptor)
- USP1 (ubiquitin specific peptidase 1)
- BPTF (bromodomain PHD finger transcription factor)
- PKM (pyruvate kinase M1/2)
- CCND1 (cyclin D1)
- HSPA9 (heat shock protein family A (Hsp70) member 9)
- ZNFX1 (zinc finger NFX1-type containing 1)
- CLIC4 (CLIC family member 4)
- MYH9 (myosin heavy chain 9)
- YWHAB (tyrosine 3-monooxygenase/tryptophan 5-monooxygenase activation protein beta)
- TMEM41B (transmembrane protein 41B)
- S100A10 (S100 calcium binding protein A10)
- VIM (vimentin)
- RTN3 (reticulon 3)
- RHOA (ras homolog family member A)
- LUZP1 (leucine zipper protein 1)
- NALF1 (NALCN channel auxiliary factor 1)
- RAN (RAN, member RAS oncogene family)
- LIMA1 (LIM domain and actin binding 1)
- NEK7 (NIMA related kinase 7)
- BCAR3 (BCAR3 adaptor protein, NSP family member)
- PPIB (peptidylprolyl isomerase B)
- HSP90AA1 (heat shock protein 90 alpha family class A member 1)
- NAP1L4 (nucleosome assembly protein 1 like 4)
- GADD45A (growth arrest and DNA damage inducible alpha)
- CENPF (centromere protein F)
- FGFR1 (fibroblast growth factor receptor 1)
- IARS1 (isoleucyl-tRNA synthetase 1)
- ANKHD1 (ankyrin repeat and KH domain containing 1)
- TUBA1B (tubulin alpha 1b)
- NKTR (natural killer cell triggering receptor)
- CLSPN (claspin)
- ITGAV (integrin subunit alpha V)
